Gene list: Homoharringtonine_NCI-H596
Species: Homo sapiens
Database: Harmonizome dataset Tahoe Therapeutics Tahoe 100M Perturbation Atlas
Description: Homoharringtonine perturbation in NCI-H596 cell line (Tahoe Therapeutics)
Set type: drug perturbation
Association: gene-drug perturbation associations by differential expression of gene following drug perturbation
Measurement: gene expression by RNA-seq

Increased expression (60):
- AKAP12 (A-kinase anchoring protein 12)
- SQSTM1 (sequestosome 1)
- LSAMP (limbic system associated membrane protein)
- FAT1 (FAT atypical cadherin 1)
- AHNAK (AHNAK nucleoprotein)
- GBE1 (1,4-alpha-glucan branching enzyme 1)
- DCBLD2 (discoidin, CUB and LCCL domain containing 2)
- TXNRD1 (thioredoxin reductase 1)
- MYCBP2 (MYC binding protein 2)
- MT2A (metallothionein 2A)
- HIVEP2 (HIVEP zinc finger 2)
- FNDC3B (fibronectin type III domain containing 3B)
- HNRNPA2B1 (heterogeneous nuclear ribonucleoprotein A2/B1)
- TRIO (trio Rho guanine nucleotide exchange factor)
- PRRC2C (proline rich coiled-coil 2C)
- TAS2R14 (taste 2 receptor member 14)
- ENO1 (enolase 1)
- PTPRN2 (protein tyrosine phosphatase receptor type N2)
- PITPNC1 (phosphatidylinositol transfer protein cytoplasmic 1)
- CXCL8 (C-X-C motif chemokine ligand 8)
- RSRC2 (arginine and serine rich coiled-coil 2)
- FNIP1 (folliculin interacting protein 1)
- ZFAND3 (zinc finger AN1-type containing 3)
- GOLGA4 (golgin A4)
- PPP1R15A (protein phosphatase 1 regulatory subunit 15A)
- H3-3B (H3.3 histone B)
- TNFAIP3 (TNF alpha induced protein 3)
- CREB5 (cAMP responsive element binding protein 5)
- RBM39 (RNA binding motif protein 39)
- P4HB (prolyl 4-hydroxylase subunit beta)
- FNDC3A (fibronectin type III domain containing 3A)
- FOXO3 (forkhead box O3)
- KMT2E (lysine methyltransferase 2E (inactive))
- SKIL (SKI like proto-oncogene)
- POLR2A (RNA polymerase II subunit A)
- CLIP1 (CAP-Gly domain containing linker protein 1)
- NPHS1 (NPHS1 adhesion molecule, nephrin)
- HDAC9 (histone deacetylase 9)
- NIPBL (NIPBL cohesin loading factor)
- TPT1 (tumor protein, translationally-controlled 1)
- NFKBIA (NFKB inhibitor alpha)
- BPTF (bromodomain PHD finger transcription factor)
- IFIH1 (interferon induced with helicase C domain 1)
- UBAP2L (ubiquitin associated protein 2 like)
- EYS (EGF-like photoreceptor maintenance factor)
- PABPC1 (poly(A) binding protein cytoplasmic 1)
- DDX5 (DEAD-box helicase 5)
- GRIK1 (glutamate ionotropic receptor kainate type subunit 1)
- MAP1LC3B (microtubule associated protein 1 light chain 3 beta)
- ATF3 (activating transcription factor 3)
- IFI16 (interferon gamma inducible protein 16)
- ARHGAP26 (Rho GTPase activating protein 26)
- NRG3 (neuregulin 3)
- CXCL2 (C-X-C motif chemokine ligand 2)
- HSP90B1 (heat shock protein 90 beta family member 1)
- SPAG9 (sperm associated antigen 9)
- IFRD1 (interferon related developmental regulator 1)
- VIM (vimentin)
- PDE10A (phosphodiesterase 10A)
- IER2 (immediate early response 2)

Decreased expression (64):
- PTMA (prothymosin alpha)
- GAPDH (glyceraldehyde-3-phosphate dehydrogenase)
- PDE4D (phosphodiesterase 4D)
- EFNA5 (ephrin A5)
- EGR1 (early growth response 1)
- PSD3 (pleckstrin and Sec7 domain containing 3)
- ASPH (aspartate beta-hydroxylase)
- GPC6 (glypican 6)
- CD55 (CD55 molecule (Cromer blood group))
- NKD1 (NKD inhibitor of Wnt signaling pathway 1)
- UBC (ubiquitin C)
- HSP90AA1 (heat shock protein 90 alpha family class A member 1)
- GNPDA1 (glucosamine-6-phosphate deaminase 1)
- VCL (vinculin)
- RTN4 (reticulon 4)
- IGF2 (insulin like growth factor 2)
- FN1 (fibronectin 1)
- PTPRM (protein tyrosine phosphatase receptor type M)
- PRKCA (protein kinase C alpha)
- PLCB1 (phospholipase C beta 1)
- MYO1E (myosin IE)
- SMYD3 (SET and MYND domain containing 3)
- RPS3 (ribosomal protein S3)
- ZBTB20 (zinc finger and BTB domain containing 20)
- RPL23 (ribosomal protein L23)
- AKAP9 (A-kinase anchoring protein 9)
- ARID4B (AT-rich interaction domain 4B)
- CCNL1 (cyclin L1)
- EGFR (epidermal growth factor receptor)
- HDLBP (high density lipoprotein binding protein)
- HSP90AB1 (heat shock protein 90 alpha family class B member 1)
- ACTN4 (actinin alpha 4)
- DST (dystonin)
- GPHN (gephyrin)
- TXNIP (thioredoxin interacting protein)
- ERO1A (endoplasmic reticulum oxidoreductase 1 alpha)
- LOC102724023 (glutamine amidotransferase class 1 domain containing 3B)
- ROBO1 (roundabout guidance receptor 1)
- CTNNA1 (catenin alpha 1)
- CDH13 (cadherin 13)
- ATF6 (activating transcription factor 6)
- EXT1 (exostosin glycosyltransferase 1)
- LDHA (lactate dehydrogenase A)
- NFAT5 (nuclear factor of activated T cells 5)
- ZNF292 (zinc finger protein 292)
- ANXA2 (annexin A2)
- VGF (VGF nerve growth factor inducible)
- ATXN1 (ataxin 1)
- SFPQ (splicing factor proline and glutamine rich)
- JUN (Jun proto-oncogene, AP-1 transcription factor subunit)
- NAMPT (nicotinamide phosphoribosyltransferase)
- IMMP2L (inner mitochondrial membrane peptidase subunit 2)
- SLC2A3 (solute carrier family 2 member 3)
- DSCAM (DS cell adhesion molecule)
- NUP58 (nucleoporin 58)
- FOS (Fos proto-oncogene, AP-1 transcription factor subunit)
- RORA (RAR related orphan receptor A)
- PGK1 (phosphoglycerate kinase 1)
- KLF10 (KLF transcription factor 10)
- ROBO2 (roundabout guidance receptor 2)
- MCL1 (MCL1 apoptosis regulator, BCL2 family member)
- SETD5 (SET domain containing 5)
- GLMN (glomulin)
- NR4A1 (nuclear receptor subfamily 4 group A member 1)
